# CPC006 HA1E 6H-BRD-K64642496-40.0

Organism: Homo sapiens
Source: Enrichr library LINCS L1000 Chem Pert
Set type: genes differentially expressed after treatment with a drug or compound
Resource: https://clue.io/

Up-regulated or higher (62):
ARID5A DBH APOOL CAPG RFX1 CPD MARS1 HDAC6 SPPL2B ANAPC5 ZNHIT2 RBM15B PPP1R14B SQLE NR0B2 MNAT1 SPINK2 ABCA4 PHKA1 CTNNAL1 ZNHIT6 PLSCR2 SRC KAZN PODXL
UBE2C ASRGL1 WASHC3 CTF1 BNIP3 ZNF10 ERLIN1 NR0B1 GNAT1 COL8A2 JUN NCAPD2 ZNF79 CYP2W1 ADH5 CDH3 MLEC USP15 TRIM13 PTK2B DYNLT3 ENDOU HSD17B11 HNRNPR PRDM16
C5 SNCA GRID2 ZKSCAN5 ADCY2 FBXO9 ZNF783 SMNDC1 CA4 AASS ZRSR2 EID1

Down-regulated or lower (19):
- RAB11B (RAB11B, member RAS oncogene family)
- CHIC2 (cysteine rich hydrophobic domain 2)
- ALDH9A1 (aldehyde dehydrogenase 9 family member A1)
- GPR135 (G protein-coupled receptor 135)
- CCHCR1 (coiled-coil alpha-helical rod protein 1)
- GOLGA1 (golgin A1)
- CLDN18 (claudin 18)
- MYO1F (myosin IF)
- ART3 (ADP-ribosyltransferase 3 (inactive))
- LYRM1 (LYR motif containing 1)
- FMO2 (flavin containing dimethylaniline monoxygenase 2)
- CACNB1 (calcium voltage-gated channel auxiliary subunit beta 1)
- AADAC (arylacetamide deacetylase)
- ASMT (acetylserotonin O-methyltransferase)
- NTRK2 (neurotrophic receptor tyrosine kinase 2)
- IFT81 (intraflagellar transport 81)
- ARHGAP35 (Rho GTPase activating protein 35)
- FUBP1 (far upstream element binding protein 1)
- ALDOA (aldolase, fructose-bisphosphate A)
